BRD-A05352148_Ipratropium bromide_HEPG2_6.0_h_10.0_um
Homo sapiens, Harmonizome dataset LINCS L1000 CMAP Signatures of Differentially Expressed Genes for Small Molecules

Set type: small molecule perturbation
Association: gene-small molecule associations by differential expression of gene following small molecule perturbation
Measurement: gene expression by L1000 assay

Increased expression (45):
ANXA1 SMC1A ATF3 S100A8 KRT13 1060P11.3 GPX2 CST1 CXADR POLR2K TRAPPC6A RGCC CRABP2 TCF4 ADRB2 MPZL2 ENAH PCK1 KRT15 DKK3 MTSS1 IGHM QPCT SPRR3 IGFBP5
KRT6A DFFA DSP HP TSC22D1 PERP SPARCL1 CD9 TMEM158 KRT5 IGHD XIST GJA1 NOL3 PRKAR2B GPNMB HCAR3 RUBCNL S100A9 SEMA3C

Decreased expression (40):
- TPM1 (tropomyosin 1)
- SLC16A3 (solute carrier family 16 member 3)
- SRPX (sushi repeat containing protein X-linked)
- RAD51C (RAD51 paralog C)
- GSTM3 (glutathione S-transferase mu 3)
- PTP4A1 (protein tyrosine phosphatase 4A1)
- PLAC8 (placenta associated 8)
- ANXA6 (annexin A6)
- IFITM3 (interferon induced transmembrane protein 3)
- HSP90B1 (heat shock protein 90 beta family member 1)
- ANXA3 (annexin A3)
- TLE4 (TLE family member 4, transcriptional corepressor)
- PDIA6 (protein disulfide isomerase family A member 6)
- DAPK1 (death associated protein kinase 1)
- AP2B1 (adaptor related protein complex 2 subunit beta 1)
- BST2 (bone marrow stromal cell antigen 2)
- ALOX5AP (arachidonate 5-lipoxygenase activating protein)
- ABAT (4-aminobutyrate aminotransferase)
- CXCL12 (C-X-C motif chemokine ligand 12)
- CDKN1C (cyclin dependent kinase inhibitor 1C)
- EIF1AY (eukaryotic translation initiation factor 1A Y-linked)
- HBB (hemoglobin subunit beta)
- KDM5D (lysine demethylase 5D)
- DNAJC12 (DnaJ heat shock protein family (Hsp40) member C12)
- PROM1 (prominin 1)
- DDX3Y (DEAD-box helicase 3 Y-linked)
- REEP1 (receptor accessory protein 1)
- SESN1 (sestrin 1)
- PENK (proenkephalin)
- TECR (trans-2,3-enoyl-CoA reductase)
- FLNB (filamin B)
- CDC42 (cell division cycle 42)
- UBE3B (ubiquitin protein ligase E3B)
- MARCHF8 (membrane associated ring-CH-type finger 8)
- IFITM2 (interferon induced transmembrane protein 2)
- PEG3 (paternally expressed 3)
- YME1L1 (YME1 like 1 ATPase)
- ID2 (inhibitor of DNA binding 2)
- IFI6 (interferon alpha inducible protein 6)
- USP9Y (ubiquitin specific peptidase 9 Y-linked)
